CPC001 HCC515 24H-skf 81297 hydrobromide-10.0
Homo sapiens, Enrichr library LINCS L1000 Chem Pert

Set type: genes differentially expressed after treatment with a drug or compound
Resource: https://clue.io/

Up-regulated or higher (115):
NPR1 CRTAP IGHM ASPN OR10J1 NPM1 PLPBP DTNA PNLIPRP2 PRKX SOS2 CAST ADGRG1 ABHD6 YME1L1 PMP22 TSKU TM4SF1 LGR4 IL17RB PCBD1 SLC27A3 IVD IFT122 IQGAP1
BTF3P11 DICER1 RELB ZKSCAN4 HAVCR1 BRD3OS KAT7 LGALS8 CDH3 MARS1 LAMA2 TBX10 NRXN2 RGS9 IGHMBP2 CCND2 OGFRL1 CXCR5 ANXA2P2 MPP3 RENBP WSB1 TGFBR2 IER3 FSD1
COPS7B CYP2E1 ITPR1 TMPRSS3 UMPS KCNJ5 ACD MAP2K7 ITGBL1 WWC2 MCTP1 MVB12B GRB7 NPBWR2 COPS8 GABBR2 MPZL1 ANXA2P1 TIMP3 GCLC SFRP1 EPHX2 INO80B ITGB1BP1 KLHL9
GAPDH CDC14A KIAA0485 NRIP3 GTPBP8 LMX1B PSMD10 KLHL26 DDR2 TBC1D1 KHDRBS3 GMFB IL16 QKI H2BC8 PCNA IL6ST PRY DOCK9 TAX1BP1 NPR2 ZNF33B ALG12 CBX3 SYT11
SEC63 PMS2P1 OSBPL7 DNMT1 E2F1 EPS8 TJAP1 STK38 OPTN SYT1 CCDC30 ABR SCYL3 KIF22 ETV2

Down-regulated or lower (62):
- LYRM1 (LYR motif containing 1)
- HADH (hydroxyacyl-CoA dehydrogenase)
- NXT1 (nuclear transport factor 2 like export factor 1)
- ESRRA (estrogen related receptor alpha)
- DSP (desmoplakin)
- CA14 (carbonic anhydrase 14)
- EPS15 (epidermal growth factor receptor pathway substrate 15)
- ABCC3 (ATP binding cassette subfamily C member 3)
- HYOU1 (hypoxia up-regulated 1)
- HCN2 (hyperpolarization activated cyclic nucleotide gated potassium and sodium channel 2)
- IPO13 (importin 13)
- DPYD (dihydropyrimidine dehydrogenase)
- TMEM267 (transmembrane protein 267)
- SGCB (sarcoglycan beta)
- BABAM2 (BRISC and BRCA1 A complex member 2)
- ZNF83 (zinc finger protein 83)
- CREBBP (CREB binding lysine acetyltransferase)
- ERBB3 (erb-b2 receptor tyrosine kinase 3)
- PRKACA (protein kinase cAMP-activated catalytic subunit alpha)
- CD86 (CD86 molecule)
- NTRK2 (neurotrophic receptor tyrosine kinase 2)
- GLRX (glutaredoxin)
- BEND5 (BEN domain containing 5)
- ELK4 (ETS transcription factor ELK4)
- ADA (adenosine deaminase)
- IARS2 (isoleucyl-tRNA synthetase 2, mitochondrial)
- PLXNA1 (plexin A1)
- HPCAL4 (hippocalcin like 4)
- ATP6V1F (ATPase H+ transporting V1 subunit F)
- ZNF91 (zinc finger protein 91)
- C2orf72 (chromosome 2 open reading frame 72)
- CD6 (CD6 molecule)
- NREP (neuronal regeneration related protein)
- FGFR2 (fibroblast growth factor receptor 2)
- ZNF862 (zinc finger protein 862)
- GOLGB1 (golgin B1)
- AKR1C1 (aldo-keto reductase family 1 member C1)
- ABCD1 (ATP binding cassette subfamily D member 1)
- DLEC1 (DLEC1 cilia and flagella associated protein)
- YJU2 (YJU2 splicing factor homolog)
- ARFIP1 (ARF interacting protein 1)
- ZNF821 (zinc finger protein 821)
- ADAMTS7 (ADAM metallopeptidase with thrombospondin type 1 motif 7)
- ZNF287 (zinc finger protein 287)
- CCNF (cyclin F)
- CCDC40 (coiled-coil domain 40 molecular ruler complex subunit)
- AHNAK (AHNAK nucleoprotein)
- CNPPD1 (cyclin Pas1/PHO80 domain containing 1)
- CACTIN (cactin, spliceosome C complex subunit)
- ARHGAP35 (Rho GTPase activating protein 35)
- ATF4 (activating transcription factor 4)
- CCDC33 (coiled-coil domain containing 33)
- DCPS (decapping enzyme, scavenger)
- CEBPE (CCAAT enhancer binding protein epsilon)
- CLDN14 (claudin 14)
- AP1M2 (adaptor related protein complex 1 subunit mu 2)
- CHD3 (chromodomain helicase DNA binding protein 3)
- FAM13A (family with sequence similarity 13 member A)
- ATP2C1 (ATPase secretory pathway Ca2+ transporting 1)
- TNFRSF4 (TNF receptor superfamily member 4)
- PPIG (peptidylprolyl isomerase G)
- ADM (adrenomedullin)
